Set: LJP007 HA1E 24H-NVP-TAE226-10
Species: Homo sapiens
Database: Enrichr library LINCS L1000 Chem Pert
Set type: genes differentially expressed after treatment with a drug or compound
Resource: https://clue.io/

Up-regulated or higher (48):
SULF1, POSTN, P4HTM, CDKN1B, LXN, MARCHF6, PHIP, STON1, GOLGA8H, PDK4, ABCC5, CREBL2, WDR19, ASNS, CEBPD, COL11A1, SCPEP1, MAOA, TMT1A, C2CD5, GULP1, HOOK2, SYNM, PAN2, HOXA5,
PHGDH, MGP, CDKN1A, ABHD4, LIMCH1, EIF4B, NBEA, PRDX2, EFEMP1, VGLL4, PAWR, WDTC1, TXNIP, SLC7A11, HDAC6, DPYD, RIPOR2, PDGFRL, DDB2, GSDMB, MYH10, OSBPL9, ASPN

Down-regulated or lower (93):
TGFBI MICAL2 SLPI PNP GPATCH8 CXCL8 HSPA8 CXCL10 ODC1 AUTS2 CKAP4 LIPG LSS NT5E EIF5 JCHAIN BNIP3 FASN TNC MUC5B FPGS PHLDA2 LAMB1 SERPINA5 SERPINE2
RAP1GDS1 SPON1 MSMO1 HMGCS1 RDH11 CCR7 SERPINA1 S100A6 GPX3 ENC1 DEFB1 GTF2A2 CADM1 TM4SF1 KLK10 ITGA6 LOXL1 RHOB COL6A1 CKB BIN1 MUC16 ZMYM2 SORD ANPEP
HBB PGK1 COL6A2 FJX1 GGH SERPINE1 UAP1 IER3 CCND2 TUBB2A TMEM100 COL9A3 INSIG1 SLC2A1 TGM2 TCF21 ABCC4 AK4 MGLL BCL2A1 SEMA3C FOSL1 ANXA2P2 LOC100505650 G0S2
TGFBR2 MSLN WT1 PLA2G2A RAC2 MPZL2 KRT10 KLF6 APOA2 NUP58 KLK6 PHLDA1 TACSTD2 RRAS2 S100A9 IGFBP3 EPHB2 KLK11
